CRCGN016_MCF10A.WT.HP_24H:L11
Homo sapiens, Harmonizome dataset Carcinogenome Chemical Perturbation Carcinogenicity Signatures

disulfiram 33.27 um perturbation at 24 h in MCF10A.WT.HP (Carcinogenome)

Set type: small molecule perturbation
Association: gene-small molecule perturbation associations by differential expression of gene following small molecule perturbation
Measurement: gene expression by L1000 assay

Increased expression (484):
GADD45B, DNAJB1, HSPA1A, FOS, TRIB1, DNAJB2, RGS2, CEMIP2, ALAS1, PTGS2, HSPA1B, ID2, HMOX1, NUCB2, HERPUD1, CHIC2, SERPINE1, PMAIP1, INPP4B, ADRB2, BAG3, HSPA6, KIT, MMP1, FHL2,
COMP, SQSTM1, CXCL2, CADM1, PPP1R15A, IGFBP3, POLD4, P4HA2, RNASE7, SLC35B1, TNIP1, WIF1, CCL3L3, IER5, RTF2, TUFT1, ARID5B, GCC1, RBM42, NFKBIB, GOLT1B, CHAC1, CXCR4, NRBF2, RBM22,
DUSP14, UGDH, RELB, NOSIP, MON1B, IER2, SERPINB8, LIN37, ATG101, EGR1, IL1B, TXNRD1, ATF3, NR3C1, LRP10, IFRD1, PLA2G15, CDPF1, STX4, TBPL1, INHBA, JMJD6, FOSB, BAMBI, FBXL12,
IRF7, VCPIP1, ZNF212, FRS2, ZNF365, RASAL2, PFKFB3, CTSL, RSF1, DDX27, MSX2, MMP10, HSPA5, CD55, HBEGF, BTG1, LOC128125814, RAB31, RND1, GADD45G, GABARAPL1, ZBTB10, RALA, RMC1, TUBB6,
IST1, ADRM1, FRMD4B, SDC4, SP140L, CSRNP2, UBQLN2, AP1G1, AFF4, STX3, CARS1, R3HCC1L, FICD, ELMO2, CTNNBL1, ZNF222, SMURF1, FOXF2, PSMD2, TP53BP2, ZNF668, CSF2, SMIM40, CANT1, MICB,
OXSR1, PXDC1, TMEM40, DYNLT3, MAFF, STX5, PTHLH, EDN1, GARS1, SMAD3, ZKSCAN5, TNFSF14, NACAD, ISG20, HYOU1, MYL9, DHRS2, GPRC5A, KMT5A, STAU1, PEA15, KCNK1, DKK3, GNL2, FASTKD5,
SLC4A1AP, DDA1, RAP1GAP, MAP1LC3B, SEPHS2, KRT34, RAP1B, H2AC19, KLF4, ABHD4, NDEL1, ZRSR2, ERO1B, CD2BP2, LIF, AGR2, ARHGEF2, MLLT11, CEBPG, LARP6, DNAJA1, GPATCH1, SLC39A14, MACO1, ZNF155,
SERPINB7, ADM, FYN, FCGR1A, COLGALT2, ARL14, PPY, SLC38A12, C6orf89, ABCA12, DEPP1, MSMB, BUD31, ATF4, TMEM39A, CYB5R2, NIBAN1, SPSB1, CIRSR, CEBPD, COL9A2, TMEM127, ATOSB, DDRGK1, YOD1,
TNFRSF11A, TPST2, ETS1, STIP1, ARC, ZC3H7A, PSEN2, BRMS1L, IL11, IL2RA, STX11, CDK2AP2, HSPH1, YIPF3, TBC1D22B, PKN1, THSD1, SULF1, AMOTL2, ELF4, CATSPERB, LAMB3, CHST11, ARHGEF18, HSP90AB1,
CGB8, SPAG9, UFD1, RHOG, BMP6, OPTN, MMP3, SMIM29, TICAM1, ADO, ATP6V1E1, CDKN2B, ABL2, TIMP2, TNFSF9, NUP58, DNAJB4, EIF5A2, BRF2, CSGALNACT2, COL17A1, HTATSF1, HDAC9, DRAP1, TEX14,
JOSD1, UPP1, RNF25, IL23A, BCAS1, BYSL, AAMDC, RAB8B, UBXN1, THBS1, SPHK1, ARID5A, PDZK1IP1, SMUG1, UBTD1, ALOXE3, WFS1, GDPD5, CCL20, ARMCX5-GPRASP2, HYI, HOMER3, GPR137B, DYNLRB1, SRP14,
DUSP4, ARK2N, EHD1, SAP30BP, DYRK3, GABPA, SBDS, STBD1, GOSR2, CD2AP, JUN, ZNF79, RAB11FIP1, PDPN, STYK1, TCP11L1, CAVIN3, BIRC3, GPKOW, UBA52, CABYR, CTAG2, TCIRG1, NTAN1, GDI1,
FIP1L1, NPC1, RRS1, EFNA1, PTPN1, ZNF586, OSBPL2, LIG4, IL1RAPL1, CSRP2, SH2D2A, ZBTB17, NUAK1, TFIP11, ZNF263, GSDMB, AARS1, CCL4, GATA2, MTHFD2, CACNA2D3, P2RX4, VSTM4, PLAAT2, RTN4,
AMIGO2, HSPA8, TMBIM1, GREM1, ELOVL4, ULBP2, PSG5, CAVIN1, TERF2IP, RINT1, TOX4, OLR1, PALM, SAR1A, PLAUR, TESK1, SAMD9, CEBPE, DAZ2, CD101, STK10, CD83, PAGE1, RNF103, MRPL18,
PARP8, YIPF1, CA2, DOK2, ARMCX3, RHOB, KIF17, HSPA2, DHX38, SPATA2L, IFNG, CCR2, TWF2, WIPI1, GBX2, GPATCH2, RASL11B, AJAP1, H2BC12, PMP22, ETV6, MTCH1, PRKRIP1, FLT3LG, ZNF426,
SEC62, ZNF473, CLIP4, SLC38A2, GLRX, TPM1, NUPR1, LGALS1, IGF1R, GC, STK17A, AP5Z1, NANS, JUND, ZNF227, CALCOCO1, RUSC2, SLC36A1, CDC34, CALCOCO2, SLC16A2, PCYT1A, ZBED2, DDX19B, COL4A1,
ATG16L1, IL5, SNF8, GAL3ST1, RNF128, IFI35, NEDD4L, NFKB2, SKIL, VPS37B, APOBEC3F, OCLN, SNW1, DEGS1, COL8A2, GMEB2, ESM1, EDC3, SLC61A1, SP100, H2BC4, SOCS1, BACH2, ZNF10, AGPAT4,
EIF1, H2BC9, C1R, TNFRSF11B, JCAD, MUC13, MICAL1, DAPP1, IL6, ATP11B, BRD2, SFMBT1, CCDC88C, MVP, ENTPD7, MYH9, TBCB, GRAPL, CA6, ROBO3, SLC2A10, FOXD1, ITCH, XIAP, DSPP,
GNAI2, IL18RAP, FOXL2, KIF3B, ASNS, PLEKHO2, AKAP17A, CAB39, SMAD7, GADD45A, TOR1A, ZHX2, CBARP, PSMB7, FGF18, FBXW7, TM4SF4, DDX49, LGALS4, PPARD, SLC6A14, DOCK5, PWWP3A, ID1, CDKN2AIP,
DAPK3, CEMIP, SF3B4, PSMB4, SNIP1, TMEM132A, LAMC2, LSR, ANKLE2

Decreased expression (510):
CD320, HADH, OXCT1, B4GAT1, TIMM9, MSMO1, IARS2, PCCB, POLE2, DDIT4, CDK4, COG2, ADI1, C1QBP, PGM1, PSRC1, TSPAN6, TRAP1, PRCP, TLCD3A, CPNE3, BACE2, NIPSNAP1, PHKB, LBR,
CCNB2, HOXA5, CRYZ, TOP2A, NIPSNAP2, NCAPD2, CISD1, TSEN2, TARBP1, RPA3, GTF2A2, AKAP11, DLAT, PPA2, DCK, FDFT1, PMS1, TSPAN3, SDHD, CDC20, AP5M1, DLGAP5, SREBF1, INSIG1, PSME1,
RPS6KA1, ASAH1, LDHD, SLC29A2, HEATR1, TMEM187, ZNF83, STMN1, SESN1, ITGB3BP, CD58, SLC5A6, CCNA2, GET1, MYO5C, NUP133, ATMIN, OXA1L, GPHN, SLC37A4, CYCS, TCTN1, FKBP3, TP53, ZDHHC6,
CDKN1B, FAM216A, TMX1, PRMT3, METTL8, ALG6, FABP5, HMGCR, BIRC5, RHOT1, ZMYM1, DTYMK, MNAT1, RUVBL1, ADH5, ELOVL6, NNT, HDAC2, P4HTM, AUH, TCFL5, SUCLG2, PSMG1, GLOD4, TTC19,
FKTN, SHPK, CSTF3, KIF20A, ANGPT1, PCBD1, CLPX, SH3D19, FOXJ1, PSIP1, FAM20B, CHL1, CRTAP, SDHB, ACOD1, KIF4A, TMEM231, TFB1M, GCSH, CRYL1, XPC, CDK1, RMI1, GLI3, SLC25A10,
NISCH, MAD2L1, OSGEPL1, KIF14, COQ2, ACYP1, KIAA0586, COMMD10, NT5DC2, POLR2M, SUV39H1, ITGAE, TXNRD3, TSC22D3, GTPBP8, BCKDHB, CETN3, PIP4K2B, CDCA4, NAT10, HMGCS1, VRK1, MYC, OXSM, MDH1,
CAVIN2, CAMKMT, CREG1, PDHB, TRMT11, DEXI, DNAAF2, FADS2, NUDT6, MRPS16, SMARCE1, ANGEL1, LRBA, B4GALT2, MICU2, PUM2, EXTL2, ASCC3, GEMIN2, GRHL2, GINS2, SP8, TMEM168, PYGL, ABHD14A,
SIGMAR1, C2CD5, PEX3, PFKM, PCF11, TRAPPC2L, SCAP, PLK1, PIGF, NDUFA7, DEPDC1, UBR7, TSKU, THAP11, PCCA, AGPAT1, ANKRD10, SPAG7, PRR7, NCAPD3, MIS18A, LARS1, ABCE1, MAT2B, TMEM126B,
ALDH3A2, ZMYM3, CZIB, CKAP2, BCS1L, COQ3, THOC7, SDHAF3, COASY, APPL1, ATP5PO, TBC1D16, ANKRD17, DERA, BBOF1, MTARC1, PRPF4, RIDA, COX16, DAG1, ARB2A, SPA17, PCMT1, SDR39U1, SREBF2,
PCYT2, MRPL19, CLUH, MECR, MOCS2, SNUPN, HEMK2, ZNHIT3, ECHDC1, HSD17B11, SLC30A9, G6PC3, IFRD2, HDHD5, ATP5F1D, COL1A2, HYAL2, APRT, CCDC51, TACC3, ACY1, TRMT61B, SDHC, SLIRP, MRPL3,
TRIP13, PEX12, MRPL12, SKIC8, TMEM43, ETFB, MRNIP, POGK, SYPL1, ACADM, MRS2, ELP4, ASF1A, GLRX5, MRPL39, COMMD8, TIPRL, CBR4, DNM1, CCNG1, RAB20, PTPN13, CASC3, CYFIP1, PRPF8,
LYPLA1, LAGE3, EEF2KMT, ZNF451, PIK3R2, RCAN2, DHCR7, KYAT1, INTS14, DBF4, ICE2, SPPL2A, PRKX, BSPRY, DDX46, SCML2, DEAF1, PEX11A, HMGB2, ATP5MC1, THTPA, ATRAID, SPTSSA, CENPS-CORT, ZNF76,
NUCKS1, DET1, ADGRB3, SRP9, POGLUT1, C1GALT1C1, CEBPA, SATB1, CAPN15, CTSO, PROS1, PAFAH1B3, CDKN3, DMAC2L, DFFB, TMT1A, SEC23A, NDUFB6, LOC112694756, ESD, CCDC25, AMT, MRPS27, OSBPL8, ARHGEF11,
TROAP, PFN2, BTBD1, PRPSAP2, FASN, ETV1, SMC1A, KDM1A, PLP1, DOCK1, NPM3, SLC2A8, ARHGEF10L, DNPH1, SELENOF, CCNF, HSD17B8, IPO4, XPO1, CAAP1, TIMM8B, FHL5, HSDL2, GAA, BTN3A1,
COX11, TYR, FASTKD3, PIK3R1, PHOSPHO2-KLHL23, EPS15, MSL1, AKR7A2, MLST8, ANAPC1, IPO9, TXNDC9, NLRP4, ASPA, TMEM186, PPIH, GALE, CGREF1, THEM6, DNAJC24, MYCBP, GIT1, GFUS, SUOX, ENOSF1,
TM2D1, CIC, MCM3, UBL3, SKP1, TMEM209, PRKCD, FZD4, POLG2, SLC27A5, ACSL5, DNAAF5, RSU1, TBC1D5, PPP1R14B, TMEM177, NUP37, MRPL17, AASDHPPT, FUCA1, ALDH7A1, HACD3, PTCD3, CENPA, ATF5,
ADNP, MCF2L, RPRD1A, SOAT2, SH3YL1, ICMT, SUB1, RAPGEFL1, G3BP1, DIRAS3, MPZL2, ZFYVE21, STK11, ALG5, NDUFS3, RNPEP, UQCRFS1, FASTKD1, MRPL34, STEAP3, POLA1, GOLGA8A, HMMR, AFG3L2, PAM16,
SCARB1, ATP6V1A, LIPT1, R3HDM2, HMGN4, NPDC1, FOXRED2, BAHCC1, LRRC40, ABCB6, FBXO3, ZC3H4, RBMX, HLTF, NSMCE4A, TNS2, WDR12, PIMREG, REV3L, MRPL42, LRRC17, PCGF2, SPG21, PCYOX1, DPY19L4,
GPSM2, MSRA, NDUFS1, SETD1B, ST20-MTHFS, AK4, ISOC1, TMPRSS11D, DHRS11, PAIP1, PGAM4, HMGB1, HSD17B7, IFT81, KRCC1, TMEM267, HACD1, SIRT3, PARP16, PRUNE1, METTL18, SKIC2, HNRNPR, ZXDC, APEH,
RWDD1, ELP5, HIBCH, IMPDH2, NR2F6, DNAJC16, ACTR1B, ACYP2, UQCRC2, HMGB3, SP3, MAB21L4, CIDEB, BRCC3, CDC25B, LOC128966622, APIP, KANSL1, S100A3, PMF1-BGLAP, RLIG1, TP53RK, FAM234B, EVL, PITX1,
HSD17B10, PCNP, RWDD2B, DCTD, MRPL35, PRC1, IFITM3, DEK, DPM3, BTBD2
